# sodium phenylbutyrate-363

Organism: Homo sapiens
Source: Enrichr library Old CMAP
Set type: genes differentially expressed after treatment with a drug or compound
Resource: http://www.broadinstitute.org/cmap/

Up-regulated or higher (100):
- ACP6 (acid phosphatase 6, lysophosphatidic)
- ADCY10 (adenylate cyclase 10)
- AGTR1 (angiotensin II receptor type 1)
- ALDH2 (aldehyde dehydrogenase 2 family member)
- APOBEC3C (apolipoprotein B mRNA editing enzyme catalytic subunit 3C)
- BCL2 (BCL2 apoptosis regulator)
- BMP1 (bone morphogenetic protein 1)
- BRINP1 (BMP/retinoic acid inducible neural specific 1)
- CACNB1 (calcium voltage-gated channel auxiliary subunit beta 1)
- CADM3 (cell adhesion molecule 3)
- CASP10 (caspase 10)
- CD79A (CD79a molecule)
- CEACAM7 (CEA cell adhesion molecule 7)
- CHRM4 (cholinergic receptor muscarinic 4)
- CHRNA3 (cholinergic receptor nicotinic alpha 3 subunit)
- COX16 (cytochrome c oxidase assembly factor COX16)
- CPSF1 (cleavage and polyadenylation specific factor 1)
- CXCR3 (C-X-C motif chemokine receptor 3)
- DELE1 (DAP3 binding cell death enhancer 1)
- DIO2 (iodothyronine deiodinase 2)
- DLG3 (discs large MAGUK scaffold protein 3)
- DNAJC16 (DnaJ heat shock protein family (Hsp40) member C16)
- ELF4 (E74 like ETS transcription factor 4)
- EML2 (EMAP like 2)
- ERMP1 (endoplasmic reticulum metallopeptidase 1)
- FAM234B (family with sequence similarity 234 member B)
- FBXO31 (F-box protein 31)
- FLJ11710
- FOXRED2 (FAD dependent oxidoreductase domain containing 2)
- FUT2 (fucosyltransferase 2 (H blood group))
- GGA1 (golgi associated, gamma adaptin ear containing, ARF binding protein 1)
- HIF1AN (hypoxia inducible factor 1 subunit alpha inhibitor)
- HIVEP3 (HIVEP zinc finger 3)
- HP1BP3 (heterochromatin protein 1 binding protein 3)
- HPX (hemopexin)
- HSPA4 (heat shock protein family A (Hsp70) member 4)
- HUS1 (HUS1 checkpoint clamp component)
- IL11 (interleukin 11)
- ITGB1BP1 (integrin subunit beta 1 binding protein 1)
- KDM4B (lysine demethylase 4B)
- KDM6B (lysine demethylase 6B)
- KIR2DS1 (killer cell immunoglobulin like receptor, two Ig domains and short cytoplasmic tail 1)
- KLHL25 (kelch like family member 25)
- KLHL28 (kelch like family member 28)
- KLRK1 (killer cell lectin like receptor K1)
- KRI1 (KRI1 homolog)
- KRT85 (keratin 85)
- LEPR (leptin receptor)
- LINC00339 (long independently transcribed non-coding RNA 339)
- LOC100129503
- LOC100287008
- LOC100289563
- MPDU1 (mannose-P-dolichol utilization defect 1)
- NDRG2 (NDRG family member 2)
- NEBL (nebulette)
- NOP16 (NOP16 nucleolar protein)
- NSD3 (nuclear receptor binding SET domain protein 3)
- PCDHGA3 (protocadherin gamma subfamily A, 3)
- PHOX2A (paired like homeobox 2A)
- PIN1 (peptidylprolyl cis/trans isomerase, NIMA-interacting 1)
- PLEC (plectin)
- PLPPR2 (phospholipid phosphatase related 2)
- PPIL2 (peptidylprolyl isomerase like 2)
- PPP2R1B (protein phosphatase 2 scaffold subunit Abeta)
- PRB1 (proline rich protein BstNI subfamily 1)
- PRPF18 (pre-mRNA processing factor 18)
- PSG5 (pregnancy specific beta-1-glycoprotein 5)
- RIMS2 (regulating synaptic membrane exocytosis 2)
- RIPOR1 (RHO family interacting cell polarization regulator 1)
- RLBP1 (retinaldehyde binding protein 1)
- ROCK2 (Rho associated coiled-coil containing protein kinase 2)
- RUNDC3A (RUN domain containing 3A)
- SCYL3 (SCY1 like pseudokinase 3)
- SELPLG (selectin P ligand)
- SENP6 (SUMO specific peptidase 6)
- SFTPB (surfactant protein B)
- SH3GL3 (SH3 domain containing GRB2 like 3, endophilin A3)
- SLC13A3 (solute carrier family 13 member 3)
- SLC67A1-AS (SLC67A1 antisense RNA)
- SOX21 (SRY-box transcription factor 21)
- SPDEF (SAM pointed domain containing ETS transcription factor)
- STX2 (syntaxin 2)
- STXBP5L (syntaxin binding protein 5L)
- TGFA (transforming growth factor alpha)
- TGM3 (transglutaminase 3)
- TMEM127 (transmembrane protein 127)
- TMEM176A (transmembrane protein 176A)
- TMEM63A (transmembrane protein 63A)
- TMF1 (TATA element modulatory factor 1)
- TMPRSS6 (transmembrane serine protease 6)
- TP63 (tumor protein p63)
- TRIB2 (tribbles pseudokinase 2)
- TRIM29 (tripartite motif containing 29)
- TRMU (tRNA mitochondrial 2-thiouridylase)
- VPS13D (vacuolar protein sorting 13 homolog D)
- WDCP (WD repeat and coiled coil containing)
- YLPM1 (YLP motif containing 1)
- ZC3H13 (zinc finger CCCH-type containing 13)
- ZCCHC24 (zinc finger CCHC-type containing 24)
- ZNF473 (zinc finger protein 473)

Down-regulated or lower (100):
ZNF232, ZNF557, HYMAI, RPS4Y1, DTX2, SLC1A2, FTCD, EMILIN2, TNFSF18, PIGZ, PGS1, CA7, OR1G1, PPAN, RFNG, SMARCD3, PMP22, ARRB1, ITPKB, KCNC3, SLC16A6, MEFV, SLIT2, CD3D, MVD,
NPC1L1, LOC285830, ZFP36, ZNHIT2, PRKY, TRIM52, ZNF528, CYP19A1, RFWD3, KLRB1, TPSG1, NRGN, MT4, RAPGEF1, ADCYAP1, LMO3, SCO2, LSM14B, SHPK, EMC9, EYA3, CCL19, EFHD1, MACROD1, PRSS21,
ARHGEF10L, ATXN2, ZNF175, LDHC, ADAMTS13, GNL1, CNGB3, PDZD7, PEX13, BRIX1, F3, CHAF1B, RBP1, TMEM185B, DDR2, KREMEN2, GLI3, DUSP12, EGR3, STAB2, CCNO, PCOTH, PDK1, CD177, DENND4C,
LMAN2L, C1orf54, MLN, CPVL, FLJ10213, TRABD, GDF5, SH3GL1, CCR9, IRF7, NRSN2, OLFML3, SNRNP35, TLR8, POLR3F, IFITM3, RPL10L, YPEL1, CD151, CYP20A1, CRB1, ASCC2, PPIP5K1, CFAP74, HTR3B
